Organism: Homo sapiens
Source: Enrichr library Drug Perturbations from GEO 2014
Set type: genes differentially expressed after treatment with a drug or compound
Resource: http://www.ncbi.nlm.nih.gov/geo/

Up-regulated or higher (110):
- ALDH1A3 (aldehyde dehydrogenase 1 family member A3)
- ANKRD10 (ankyrin repeat domain 10)
- CALD1 (caldesmon 1)
- CLTA (clathrin light chain A)
- COL11A1 (collagen type XI alpha 1 chain)
- CSTB (cystatin B)
- CTBP2 (C-terminal binding protein 2)
- DDX39B (DExD-box helicase 39B)
- DIMT1 (DIM1 rRNA methyltransferase and ribosome maturation factor)
- DNAJA1 (DnaJ heat shock protein family (Hsp40) member A1)
- DUT (deoxyuridine triphosphatase)
- EEF1A1P9 (eukaryotic translation elongation factor 1 alpha 1 pseudogene 9)
- EEF1B2 (eukaryotic translation elongation factor 1 beta 2)
- EIF1 (eukaryotic translation initiation factor 1)
- EIF2S2 (eukaryotic translation initiation factor 2 subunit beta)
- EIF3L (eukaryotic translation initiation factor 3 subunit L)
- EPRS1 (glutamyl-prolyl-tRNA synthetase 1)
- FH (fumarate hydratase)
- FOLR1 (folate receptor alpha)
- FTH1 (ferritin heavy chain 1)
- GADD45B (growth arrest and DNA damage inducible beta)
- GAGE12D (G antigen 12D)
- GAGE12F (G antigen 12F)
- GAGE12I (G antigen 12I)
- GAGE3
- GAGE6 (G antigen 6)
- GNAS (GNAS complex locus)
- H3-3B (H3.3 histone B)
- HCG_39912
- HMGB1 (high mobility group box 1)
- HNRNPDL (heterogeneous nuclear ribonucleoprotein D like)
- HP1BP3 (heterochromatin protein 1 binding protein 3)
- HPCAL1 (hippocalcin like 1)
- HSP90AA1 (heat shock protein 90 alpha family class A member 1)
- HSP90B1 (heat shock protein 90 beta family member 1)
- HSPA8 (heat shock protein family A (Hsp70) member 8)
- JTB (jumping translocation breakpoint)
- KIAA1143 (KIAA1143)
- KPNB1 (karyopherin subunit beta 1)
- LAMB1 (laminin subunit beta 1)
- LDHB (lactate dehydrogenase B)
- LGALS1 (galectin 1)
- LOC339047
- MALAT1 (metastasis associated lung adenocarcinoma transcript 1)
- MT-ATP6 (mitochondrially encoded ATP synthase 6)
- MT-CO1 (mitochondrially encoded cytochrome c oxidase I)
- MT-CO2 (mitochondrially encoded cytochrome c oxidase II)
- MT-ND2 (mitochondrially encoded NADH dehydrogenase 2)
- NACA4P (NACA family member 4, pseudogene)
- NDUFA1 (NADH:ubiquinone oxidoreductase subunit A1)
- NOP58 (NOP58 ribonucleoprotein)
- NPIPA1 (nuclear pore complex interacting protein family member A1)
- PABPC1L (poly(A) binding protein cytoplasmic 1 like)
- PLP2 (proteolipid protein 2)
- PPIA (peptidylprolyl isomerase A)
- PSMA4 (proteasome 20S subunit alpha 4)
- PSME2 (proteasome activator subunit 2)
- PTMA (prothymosin alpha)
- PTPRO (protein tyrosine phosphatase receptor type O)
- RAN (RAN, member RAS oncogene family)
- RANBP1 (RAN binding protein 1)
- RASEF (RAS and EF-hand domain containing)
- RBPJ (recombination signal binding protein for immunoglobulin kappa J region)
- RPL10A (ribosomal protein L10a)
- RPL12 (ribosomal protein L12)
- RPL13 (ribosomal protein L13)
- RPL13A (ribosomal protein L13a)
- RPL13AP5 (ribosomal protein L13a pseudogene 5)
- RPL14 (ribosomal protein L14)
- RPL15 (ribosomal protein L15)
- RPL21P16 (ribosomal protein L21 pseudogene 16)
- RPL23A (ribosomal protein L23a)
- RPL27 (ribosomal protein L27)
- RPL31 (ribosomal protein L31)
- RPL32 (ribosomal protein L32)
- RPL35A (ribosomal protein L35a)
- RPLP0 (ribosomal protein lateral stalk subunit P0)
- RPLP1 (ribosomal protein lateral stalk subunit P1)
- RPN2 (ribophorin II)
- RPS10 (ribosomal protein S10)
- RPS15 (ribosomal protein S15)
- RPS16 (ribosomal protein S16)
- RPS23 (ribosomal protein S23)
- RPS26 (ribosomal protein S26)
- RPS27L (ribosomal protein S27 like)
- RPS3A (ribosomal protein S3A)
- RPS5 (ribosomal protein S5)
- RPS6 (ribosomal protein S6)
- RPS7 (ribosomal protein S7)
- RRS1 (regulator of ribosome synthesis 1)
- S100A10 (S100 calcium binding protein A10)
- SCG5 (secretogranin V)
- SERBP1 (SERPINE1 mRNA binding protein 1)
- SH3KBP1 (SH3 domain containing kinase binding protein 1)
- SHMT2 (serine hydroxymethyltransferase 2)
- SLC20A1 (solute carrier family 20 member 1)
- SLC36A2 (solute carrier family 36 member 2)
- SMURF2 (SMAD specific E3 ubiquitin protein ligase 2)
- SOX9 (SRY-box transcription factor 9)
- SRGN (serglycin)
- SRP72 (signal recognition particle 72)
- TMED10 (transmembrane p24 trafficking protein 10)
- TMEM14B (transmembrane protein 14B)
- TOMM6 (translocase of outer mitochondrial membrane 6)
- TPR (translocated promoter region, nuclear basket protein)
- U2AF1 (U2 small nuclear RNA auxiliary factor 1)
- UBA52 (ubiquitin A-52 residue ribosomal protein fusion product 1)
- UBE2D3 (ubiquitin conjugating enzyme E2 D3)
- UQCRB (ubiquinol-cytochrome c reductase binding protein)
- ZFAS1 (ZNFX1 antisense RNA 1)

Down-regulated or lower (616):
ABCA1, ABRACL, ACSL3, ACTB, ACTG1, ACTL6A, ACTN1, ACTR2, ACTR3, ADM, AGRN, AHR, AHRR, AKAP12, AKR1B1, AMIGO2, AMZ2, ANKRD20A9P, ANXA1, ANXA2, ANXA2P2, ANXA5, APLP2, APP, ARF4,
ARFGAP1, ARHGEF2, ARID1B, ARPC2, ASAH1, ATAD1, ATF4, ATP1A1, ATP2A2, ATP2B1, ATP2B4, ATP5F1E, ATP5IF1, ATP5ME, ATP5MG, ATP6AP2, ATP6V0E1, ATP6V1F, ATP6V1G1, ATRAID, AUP1, B2M, BBLN, BTF3, BTG1,
BTG3, C11orf58, C12orf75, C1GALT1, C5orf15, CACYBP, CALD1, CALM1, CALM2, CALR, CAMTA1, CARS1, CAV1, CBX4, CCDC59, CCDC73, CCN1, CCNL2, CCT3, CCT5, CD44, CD55, CD63, CD70, CD9,
CDC50A, CDH2, CDK17, CDK2AP1, CEBPB, CEMIP2, CENPN, CEP170, CFL1, CHMP5, CHTOP, CLIC4, CLIP1, CMTM6, CNBP, CNIH1, COL1A2, COL4A1, COL4A2, COL6A1, COL6A2, COMT, COPB1, COPG1, COQ10B,
COTL1, COX4I1, COX6A1, COX7A2, COX7CP1, COXFA4L3, CRA, CREG1, CRIM1, CSGALNACT2, CSRP1, CTAG1A, CTAG2, CTSB, CTSL, CXCL8, CYP51A1, DAG1, DAZAP2, DCAF6, DCBLD2, DDOST, DDX21, DDX27, DDX6,
DEGS1, DEPDC7, DIPK1A, DKK3, DNAJC10, DNAJC15, DNTTIP2, DPM1, DPY30, DYNLL1, E2F7, EEA1, EEF1A1, EEF1G, EEF2, EHD2, EID1, EIF2S3, EIF3C, EIF3CL, EIF3M, EIF4A1, EIF4E, ELK3, ELOF1,
EMC7, ENAH, EREG, ERGIC2, ERH, ERP29, FAM120A, FAM174A, FAM177A1, FLNA, FN1, FNDC3B, FNTA, FTH1, FTH1P5, FTL, FXYD5, G6PC3, GABARAPL1, GAGE2A, GAK, GALNT1, GALNT2, GALNT7, GAPDH,
GARS1, GATAD2A, GATD1, GFUS, GGH, GHITM, GLIPR1, GLS, GLTP, GNAS, GNS, GOLPH3, GOLT1B, GPAT3, GPNMB, GPX1, GSTO1, GTF2A2, GULP1, H3-3B, H3P6, HACD3, HADHA, HCG_1776980, HDLBP,
HERPUD1, HIGD1A, HIPK2, HLA-A, HLA-B, HLA-C, HLA-DRB5, HMGA2, HMGB3P30, HMGN1, HMOX1, HNRNPA1P10, HNRNPA1P27, HNRNPC, HNRNPDL, HNRNPH1, HOXB7, HOXC6, HPCAL1, HSP90AA1, HSP90B1, HSPA1B, HSPA6, HSPA8, HSPH1,
HYOU1, IER3, IER5, IFI16, IFITM1, IGFBP3, IGFBP7, IKBIP, IL1B, IL6ST, INHBA, INSIG1, IPO7, IRF2BP2, ITGA2, ITGAV, ITGB1, ITGB8, ITM2B, ITPK1, ITPRIPL2, JKAMP, JUND, KDELR2, KDELR3,
KDM6B, KGD4, KIAA1191, KLHL7, KPNA2, KPNB1, KRT17, KRT75, KRTCAP2, KTN1, LAGE3, LAMC1, LAPTM4A, LAPTM4B, LASP1, LCN2, LCORL, LGALS3, LIMS1, LOC100093631, LOC100101267, LOC100505759, LOC220594, LOC728026, LPXN,
LRPPRC, LRRFIP1, LRWD1, LYPLA1, MAD2L1, MAFK, MAGEA3, MAGEA6, MAGEF1, MALAT1, MAN2B1, MAP1B, MARCHF6, MARCHF7, MARCKSL1, MARS1, MBNL1, MCAM, MDM2, MED19, MED25, MFSD12, MIB1, MICU2, MINDY3,
MLLT11, MMP2, MMUT, MOSMO, MRLC2, MRPL50, MT1E, MT1F, MT1G, MT1H, MT1HL1, MT1X, MT2A, MTDH, MXRA7, MYADM, MYL12A, MYL6, MYLK2, MYO1B, MYO1C, MYO3B, NADK2, NAP1L1, NARS1,
NBPF10, NCKAP1, NDFIP1, NDFIP2, NDUFA11, NDUFA6, NDUFC1, NDUFC2, NEAT1, NEDD8, NFKBIZ, NIP7, NIPA2, NMD3, NPC1, NPM1, NRDC, NRIP1, NRP1, NSUN2, NUB1, NUDT19, OAZ1, OCIAD1, OCIAD2,
OGFOD1, OLA1, OSBPL10, OSTM1, P4HA2, P4HB, PABIR2, PABPC1, PABPC3, PAIP1, PALM2AKAP2, PAM, PAPPA, PDE12, PEA15, PERP, PFDN4, PFDN5, PGF, PHB2, PHF6, PHLDA1, PHLDA2, PIM3, PLAT,
PLAUR, PLSCR3, PLXNA1, PMEPA1, PNPLA8, POLR2B, POLR2K, POMP, PPARD, PPIA, PPIB, PPP2CB, PPP6C, PPT1, PRELID3B, PRKAR2A, PRKCSH, PRNP, PRRC2C, PRSS23, PSAP, PSAT1, PSME1, PSMG1, PSMG2,
PTN, PXDC1, RAB10, RAB1A, RAB3GAP1, RAB5IF, RAD21, RAD23A, RAD51AP1, RANBP3, RANBP9, RAPH1, RBMS1, RCN1, RDH11, REEP3, RER1, RFLNB, RHEB, RIOK3, RND3, RNF19B, RNF6, RPL10, RPL13,
RPL18, RPL19, RPL22, RPL23, RPL26, RPL28, RPL3, RPL36, RPL36AP52, RPL37, RPL37A, RPL38, RPL39, RPL41, RPL6, RPL7AP12, RPL8, RPL9, RPN1, RPS10, RPS11, RPS13, RPS19, RPS2, RPS20,
RPS25, RPS27, RPS4X, RPS6, RPS7P11, RPS9, RRBP1, RSU1, RTN4, RUVBL2, S100A11, S100A13, S100A6, SACM1L, SAMHD1, SAP18, SAT1, SCAF11, SCARB2, SCOC, SDC4, SDE2, SDF4, SEC23B, SEC61A1,
SEC63, SEMA4C, SEPTIN10, SEPTIN2, SERINC3, SERP1, SERPINB2, SERPINE2, SF3B1, SF3B4, SF3B6, SFPQ, SFRP1, SFT2D1, SHFL, SLC16A6, SLC25A3, SLC38A2, SLC39A11, SLC39A14, SLC4A7, SLC6A6, SLC71A2, SLC7A5, SMARCC1,
SNRPG, SNX3, SOCS5, SON, SPANXA1, SPARC, SPCS2, SPCS3, SRP14, SRPRA, SRPRB, SRPX, SRRT, SRSF11, SRSF3, SSBP1, STAG2, STAM2, STT3B, STXBP3, SUB1, SUCO, SUMO2, SUN1, SURF4,
SYNCRIP, SYPL1, TAF15, TAPBP, TBX3, TCEAL1, TCEAL4, TCEAL9, TCERG1, TCF3, TFPI2, TFRC, TGFB2, TGFBI, THBS1, THBS2, TIMM23, TIMP1, TIMP3, TIPARP, TMA7, TMED2, TMED7, TMED9, TMEM14B,
TMEM14C, TMEM165, TMEM267, TMEM38B, TMEM47, TMSB10, TNFRSF11B, TNFRSF12A, TNPO1, TOB1, TOP1, TPD52, TPM1, TPT1, TRAF7, TRIM24, TRIM65, TSC22D1, TSC22D2, TSPAN13, TSPAN3, TUBA1A, TUBA1B, TUBB, TUBB2A,
TUBB3, TUBB4B, TWF1, TXNDC12, TXNDC5, TXNDC9, U2AF2, UBA2, UBAP2, UBB, UBC, UBE2D1, UBLCP1, UFL1, UFM1, USP32, VAMP3, VCAN, VIM, VPS35, WAC, WASF1, WDR1, WDR77, WDR82,
WNT5A, WTAP, YBX3, YME1L1, YTHDF2, YWHAE, YWHAQ, YWHAZ, ZBTB38, ZC3HAV1, ZDHHC20, ZFAND2A, ZFP81, ZNF146, ZNF207, ZNG1A

Set: paclitaxel homo sapiens gpl570 gse11550 chdir
Study: GSE11550
